# 3-CPMT

Organism: Homo sapiens
Source: Harmonizome dataset LINCS L1000 CMAP Chemical Perturbation Consensus Signatures
Set type: small molecule perturbation
Association: gene-small molecule associations by differential expression of gene following small molecule perturbation
Measurement: gene expression by L1000 assay

Increased expression (209):
SDC2, HTR1E, NIP7, MMP11, SDK2, EFNA3, EIF3M, LLGL2, UBXN7, AK4, KRT20, SLC8B1, ZNF224, IMPG2, DYNC1I2, NXPE4, SLC8A2, WDR45B, KDM4B, RETN, PDP1, POU3F2, EDN1, DHDDS, RAB40B,
ARMCX4, GPBP1L1, GFI1, ADAM17, DCAF6, LY6H, EIF3I, CFAP20, RPS6KA1, AKAP1, SREK1IP1, HADHB, DCAF13, GTF2H3, NUFIP1, HAND1, GABRD, MFN1, UBQLN4, CXADR, GSTM4, GABRB1, TAF1, MGST3, CA7,
FABP2, SPEG, SCIN, CHMP1B, CAMK2A, ACOT11, SCAMP1, RAB31, EIF2S1, BAALC, LEFTY1, IFT57, LRRC37A3, AGFG2, PLSCR4, CALD1, KCTD20, OXA1L, RPP14, HOXB3, HSBP1, NHERF1, HNRNPK, ICOSLG, PARD6A,
PRSS12, AKTIP, POLH, PLIN3, CDC50A, SACK1E, LAIR1, ITM2C, HIVEP2, IDH2, RASA2, CRCP, ZNF195, CD82, ZNF665, MEG3, DDX3X, LGALS4, CEBPE, NAA15, IARS2, OXSR1, TFB1M, FAR2, ZNF430,
TPM4, PDCD5, PAQR6, APLP1, REM1, CAMK2G, MXD3, ZNF85, ADGRB3, HAND2-AS1, FPGS, YWHAH, CDX1, ZC2HC1A, RALGDS, AKR1A1, OSBPL1A, CNPY4, ARID5A, INE1, PGRMC1, SPP1, CDH11, CD28, CCNC,
NTSR1, INHBC, PHLPP2, PITPNM1, STAT3, FAM163A, METTL8, CWC25, MT1E, CD164, PTCD3, EFNB1, WSB1, KREMEN2, TRAM1, ZNF493, PIN4, GINS4, GREM1, TCF7, NDUFV2, GPR20, PLK3, MAB21L2, GRM3,
DOP1B, ZNF207, ABHD17B, ATF6, TASOR2, ATP1B2, ADSS2, CCL2, SLC1A3, AQP8, BICD1, ACAD10, ZIM2, ARVCF, NEAT1, SMIM8, SOX4, VSNL1, ZNF573, SMAD5, CDR2L, GOLGA2, AGPAT5, LYRM2, GLTP,
RGS4, CREBZF, ADAM9, SNORA21, PDCD6IP, YBX3, SMG1, AGER, IGSF9B, XRCC2, ELK4, UBE2H, YIPF5, CMKLR1, ZNF669, LAMTOR5, MACIR, FGFR2, INPP5A, SNX5, DIS3, CACNB1, CYP4F12, COX4I1, SOSTDC1,
GET1, CIB1, ACADM, DOC2B, TBC1D8B, UBE2B, KTN1, B3GNT2, PTPRR

Decreased expression (262):
PPBP, HSPA1L, FEZ1, C2orf42, PPM1H, PF4, ANKRD40, HSPA1A, KLRF1, KLRD1, GZMB, ADGRG2, SP2, LCN1, TRIM68, ARFGAP2, DKK4, ST7, SEMA4C, ZNF532, MLANA, MPIG6B, PRUNE1, C5orf22, STAMBP,
GYG2, ZNF391, BCL2L13, GATA1, WARS1, CALCB, ZNF606, BCL7B, PDZK1, ADGRV1, VPS37C, HBBP1, SLC6A20, ERMP1, NELL2, ZNF208, CD8B, RABGGTA, TMEM109, CORIN, ZNF329, MDC1, BCAS3, HAX1, IFI35,
PRKG2, NCSTN, CHAD, DXO, GFRA3, HERC4, POMZP3, QPCT, EPHA7, SMARCA4, NMT1, RLN2, LXN, KCND1, FBXO7, PF4V1, PLEKHA5, SLC39A1, APTX, ADGRG6, TECPR2, NDUFS6, ROBO1, NPY5R, XPOT,
COPZ1, IGFBP6, GNAL, EOGT, NOTCH2, NPY1R, EPHX3, ACP2, IL4, UTS2, GNG11, NIBAN1, GZMH, CALCA, TSSK1B, DNAJB12, KCNJ3, SNCA, RDH8, HTT, ZBED1, CD1D, BMP8B, LGALS14, NEO1,
SKIC2, RFPL2, POLR3C, BRS3, CDK17, EML3, OR2F2, MLPH, TSBP1, PARVB, WAPL, SELP, MYO3A, CABYR, PLAA, DRICH1, CREBBP, FCN1, TATDN2, RIPOR2, SLC67A2, LYPD1, ANP32B, SCAMP3, FECH,
ZNF711, GRIK4, FKBP11, MIA2, PRF1, REPS2, RAMP2, JHY, HBD, USP21, NUDCD3, ZNF419, TAPBPL, SUSD5, CDC14B, JTB, ASCC3, ZNF41, GCM2, GPX5, CD36, CCPG1, SAMM50, DDI2, IL18R1,
DACH1, IRX5, ZNF8, ADRA2A, FCER1A, IL10RA, EZH1, RBM23, PANK2, ZNF142, TUBB1, SERPINE2, BABAM2, PSG3, SPOCK1, PPP1R26, C11orf68, TYR, ITK, PMEL, BTC, TDRKH, PI4KB, PIGG, SRF,
RLN1, TCHH, TMEM39A, BASP1, RGS12, ZNF318, PARP11, PPP1R17, FOXA1, MB, MTNR1A, SNAPC5, AMACR, NUP155, UPF3B, RCC1L, PSEN2, XPA, CYP1B1, PPIE, KYNU, FAM193A, HBQ1, ARHGAP19, HAVCR1,
MYO10, PCP4, MYCL, FBXW4, PIR, KHNYN, WWP1, RERGL, PDZRN4, MYO1F, ATG13, MYL5, IFNA1, CTCF, SLC45A2, NSUN7, ALX1, ARHGAP1, MTIF2, SETDB1, SLC12A1, ANP32E, LIFR, DHX8, MYO16,
PTGS2, RXRA, NCAPD3, DNAJC17, CHIA, KEAP1, FGD1, RPRD2, POU3F3, GZMA, SOX5, OR1A2, KLF1, SMARCA2, NSD1, ZNF174, ZNF304, ZNF638, FBLN1, BEX3, PLSCR2, EXOC3, SPX, CCT4, TRAK2,
ATP2C1, ABCC2, IQCE, TBC1D30, SOX13, DISC1, METTL9, ENPEP, SRBD1, CCL25, DPF2, SAMHD1
